Organism: Homo sapiens
Source: Harmonizome dataset NIBR DRUG-seq U2OS MoA Box Gene Expression Profiles
Set type: drug perturbation
Association: gene-drug perturbation associations by differential expression of gene following drug perturbation
Measurement: gene expression by RNA-seq

Increased expression (4):
- RPL35 (ribosomal protein L35)
- TIMM44 (translocase of inner mitochondrial membrane 44)
- APRT (adenine phosphoribosyltransferase)
- ELOB (elongin B)

Gene list: AA-34-SG19_1uM
Dose=1uM, Abitesartan, Angiotensin AT1 Antagonists targeting AGTR1 (Novartis, 176863)
Link: https://pubchem.ncbi.nlm.nih.gov/compound/176863
